Organism: Homo sapiens
Source: Enrichr library LINCS L1000 Chem Pert
Set type: genes differentially expressed after treatment with a drug or compound
Resource: https://clue.io/

Up-regulated or higher (58):
- PPFIBP2 (PPFIB scaffold protein 2)
- MTMR7 (myotubularin related protein 7)
- CRTC3 (CREB regulated transcription coactivator 3)
- NCR3 (natural cytotoxicity triggering receptor 3)
- ID4 (inhibitor of DNA binding 4)
- NR0B1 (nuclear receptor subfamily 0 group B member 1)
- ITGB2 (integrin subunit beta 2)
- BCL7C (BAF chromatin remodeling complex subunit BCL7C)
- PTPN21 (protein tyrosine phosphatase non-receptor type 21)
- CRY2 (cryptochrome circadian regulator 2)
- ABR (ABR activator of RhoGEF and GTPase)
- PLXNA1 (plexin A1)
- H2BC4 (H2B clustered histone 4)
- DYRK2 (dual specificity tyrosine phosphorylation regulated kinase 2)
- ITIH4 (inter-alpha-trypsin inhibitor heavy chain 4)
- RAD50 (RAD50 double strand break repair protein)
- SLC22A1 (solute carrier family 22 member 1)
- TALDO1 (transaldolase 1)
- ODR4 (odr-4 GPCR localization factor homolog)
- NBR1 (NBR1 autophagy cargo receptor)
- SPICE1 (spindle and centriole associated protein 1)
- C1orf116 (chromosome 1 open reading frame 116)
- CACYBP (calcyclin binding protein)
- TAF1A (TATA-box binding protein associated factor, RNA polymerase I subunit A)
- TRAM2 (translocation associated membrane protein 2)
- PRPF18 (pre-mRNA processing factor 18)
- KLHL26 (kelch like family member 26)
- RPL18 (ribosomal protein L18)
- MEIS3P1 (Meis homeobox 3 pseudogene 1)
- COL2A1 (collagen type II alpha 1 chain)
- ZWINT (ZW10 interacting kinetochore protein)
- SPINK2 (serine peptidase inhibitor Kazal type 2)
- P4HA2 (prolyl 4-hydroxylase subunit alpha 2)
- SRC (SRC proto-oncogene, non-receptor tyrosine kinase)
- WWC2 (WW and C2 domain containing 2)
- NEU2 (neuraminidase 2)
- ID2 (inhibitor of DNA binding 2)
- MT1G (metallothionein 1G)
- RFX1 (regulatory factor X1)
- NRTN (neurturin)
- ARHGEF4 (Rho guanine nucleotide exchange factor 4)
- NR1H2 (nuclear receptor subfamily 1 group H member 2)
- SLC3A2 (solute carrier family 3 member 2)
- SIGLEC8 (sialic acid binding Ig like lectin 8)
- NR0B2 (nuclear receptor subfamily 0 group B member 2)
- ALCAM (activated leukocyte cell adhesion molecule)
- TCTA (T cell leukemia translocation altered)
- SLC38A7 (solute carrier family 38 member 7)
- BTF3P11 (basic transcription factor 3 pseudogene 11)
- YBX3 (Y-box binding protein 3)
- SZRD1 (SUZ RNA binding domain containing 1)
- NR4A3 (nuclear receptor subfamily 4 group A member 3)
- INKA2 (inka box actin regulator 2)
- AGER (advanced glycosylation end-product specific receptor)
- PRX (periaxin)
- MAP2K2 (mitogen-activated protein kinase kinase 2)
- TANC2 (tetratricopeptide repeat, ankyrin repeat and coiled-coil containing 2)
- CCND2 (cyclin D2)

Down-regulated or lower (38):
FN1, NOP14-AS1, BECN1, ABI2, HBB, CCL18, AURKA, ATXN7L1, PYGL, NTRK2, LRRC15, OXCT1, DIPK2B, BAZ2A, FAM13A, CLDN7, ACSF2, GNAS, BCAT1, GCAT, CACNB1, AQP1, GPR161, GFI1B, ARHGAP28,
ALDH3B1, DYNLL1, ARPP19, GABRA4, BCR, LHX1, CCND3, ARHGAP33, TRAPPC6A, HLF, GINS2, NOS3, CCNC

Gene list: CPC006 HT29 24H-BRD-K71726959-122.55
